Organism: Homo sapiens
Source: Enrichr library RNAseq Automatic GEO Signatures Human
Set type: genes differentially expressed between conditions of a GEO RNA-seq study

Up-regulated or higher (250):
AAK1, ABHD2, ADCY2, AFG2A, AHCTF1, AHRR, AL365202.1, ALKBH8, AMOTL1, ANKHD1, ANKRD50, ANLN, ANXA2P2, APBB2, APC, APCDD1, ARHGAP21, ARL4A, ASPM, ATP6V0D2, ATR, AXIN2, BCL2L2-PABPN1, BDP1, BORA,
BRCA2, BRD8, BUB1B, CA6, CARD8, CASP8AP2, CCAR1, CCDC18, CCDC186, CCDC34, CCDC77, CCDC88A, CCSAP, CDC40, CDCA2, CDH6, CDK5RAP2, CENPC, CENPE, CENPF, CEP152, CEP170, CEP295, CEP44, CEP57,
CEP70, CEP97, CGNL1, CHD1, CHUK, CIT, CKAP2L, CKAP5, CLASP2, CLCN3, CLTC, CWC22, CWF19L2, DCBLD1, DCBLD2, DCLRE1C, DDX10, DEPDC1, DHX29, DKK2, DLG1, DLGAP5, DNAAF10, DNAJC13, DNAJC21,
DNTTIP2, EEA1, EPB41L2, EPB41L3, FAABTP, FANCB, FANCM, FMNL2, FOXL2NB, FUT8, G2E3, GAS2L3, GIGYF2, GLDC, GOLGA4, GOLIM4, GPATCH11, GPSM2, HACD2, HIP1, HLTF, HMMR, HSP90AA1, HSPH1, IFT74,
IL16, ISY1-RAB43, ITGA6, ITGB8, KBTBD2, KIAA0586, KIF11, KIF14, KIF15, KIF18A, KIF20A, KIF20B, KIF23, KIF4A, KIF5B, KNL1, LARP7, LIG4, LRRC34, LUC7L2, MAGI3, MASP2, MDFIC, MIS18BP1, MKI67,
MMP16, MPHOSPH9, MRE11, MTMR6, MYCBP2, MYEF2, MYO5A, NCAPD2, NCOR1, NDC80, NDUFAF5, NEK2, NEK4, NEMP1, NRG1, NTM, NUP205, OSBPL11, OTULIN, PALS1, PARPBP, PATE4, PCF11, PCM1, PER3,
PHAF1, PHAX, PIGY, PIK3R1, PLCB1, POLK, PPFIBP1, PPIG, PPL, PPM1B, PPP1R12A, PPP2R5E, PRC1, PRP4K, PRR11, PTPN13, QSER1, RAD21, RAP2B, RBPJ, RESF1, RFX5, RGPD6, RNF168, ROCK1,
ROCK2, RP11-169L17.3, RP11-438J1.1, RP11-61N20.3, RP11-729L2.2, RP1L1, RP4-539M6.19, RPAP3, RPGRIP1L, RSBN1L, RSRC2, RYBP, SACS, SCLT1, SEPTIN14P12, SFT2D2, SGO2, SH3RF2, SLC25A30, SLC4A8, SLC52A1, SLK, SLTM, SMARCA2, SMC2,
SMC3, SMIM11B, SPAG5, SPECC1L, SPECC1L-ADORA2A, SPRED1, STAMBPL1, SYCE2, SYNJ1, SYT1, TCF12, TCF7, TIAM2, TIPE1, TLE1, TMEM64, TMX4, TNFRSF19, TOP2A, TPR, TPX2, TRMT9B, TTF1, TTK, TTLL5,
U2SURP, UGP2, UHMK1, UHRF2, UPF2, USP32, WWC1, YES1, ZBTB18, ZC3H13, ZEB1, ZFP91, ZKSCAN5, ZNF106, ZNF182, ZNF184, ZNF189, ZNF227, ZNF347, ZNF518A, ZNF714, ZNF736, ZNF788P, ZNF829, ZSCAN12P1

Down-regulated or lower (250):
ABCA7, AC005943.2, AC007192.4, AC012314.1, AC012314.2, AC012314.3, AC012314.4, AC012314.5, AC012314.6, AC069368.3, AC127070.1, AC255361.1, ACOT2, ADAMTS1, ADAMTS7, AGTRAP, ALG3, AP5Z1, APBB3, ARF5, ARHGAP30, ARSJ, ATAT1, ATF3, ATP5F1E,
ATP5ME, ATP6AP1, B4GALT2, B4GALT7, BBLN, BET1, BIRC3, BLOC1S3, BLOC1S4, BOK, BTBD2, C12orf57, C19orf25, C1orf122, C4B, C8orf58, CALB2, CASP4, CBARP, CCDC200, CCS, CD276, CDC42EP5, CETN2, CHADL,
CMTM7, COL27A1, COMMD6, COX6C, COX7C, COXFA4, CTD-2192J16.15, CTXN1, CYB561, DDX49, DGCR6L, DMAC1, DNM1P47, DPCD, DPH7, DRAM1, DUSP23, EEF1AKMT1, EFEMP1, EHD2, EIF3K, ELOVL2, EMC10, EML2, EPAS1,
ERCC2, ERRFI1, FAAP20, FAM156B, FAM219A, FAM89B, FAU, FDX2, FGF7, FHL1, FLRT1, FSTL3, FZD8, G6PD, GAPDH, GBGT1, GPT2, GPX1P1, GPX4, GRIN3B, GRINA, GSTK1, GSTM2, GUK1, GYS1,
H2AC19, H2AC6, H4C5, HACD1, HCFC1R1, HIP1R, HK2, ICAM5, IL17RC, IL6, INAFM1, ISCA1P1, ITPKC, JAZF1, JMJD4, JUND, KBTBD11-OT1, KCTD17, LTBR, MAGED1, MARVELD1, MCRIP1, METRN, MIF, MOGS,
MPG, MPST, MRPL21, MRPS24, MTFP1, MYC, MYG1, MYL12A, MYL9, NCKAP5L, NDUFA1, NDUFB7, NICN1, NOL3, NSMF, OST4, P3H1, P3H3, P3H4, PCDH1, PCOLCE, PDLIM4, PDLIM7, PGLS, PLAU,
PLD3, PLPP5, PLXNA3, PMS2P5, PPIF, PSMB10, PYCARD, RARA, RASSF7, RCN1, RFNG, RFXANK, RGS9, RHOB, RP1-130H16.18, RP11-1070B7.1, RP11-512M8.5, RP5-864K19.6, RPL10, RPL10A, RPL13, RPL18, RPL18A, RPL21, RPL23A,
RPL23AP42, RPL27, RPL28, RPL29, RPL30, RPL32, RPL34, RPL35A, RPL37, RPL38, RPL39, RPL9, RPL9P8, RPLP1, RPS10, RPS15A, RPS17, RPS21, RPS25, RPS28, RPS28P7, RPS29, RPS4X, RPS4Y1, RPS9,
RUSF1, SAMD13, SEC61G, SELENOM, SERP1, SERPINA3, SERPINH1, SHARPIN, SLC12A9, SLC25A6, SLC26A10P, SLC43A1, SLC52A2, SLC66A2, SLC67A1, SMARCD3, SMIM11, SPNS1, SSR2, STK40, SWSAP1, SYNJ2BP-COX16, SYT12, TAGLN, TAS2R19,
TCF25, TGFB1I1, TGM2, THBS1, TLCD3A, TLE3, TMEM216, TMEM258, TMEM92, TMSB4X, TOMM7, TRNP1, TYMP, UBTD1, UGCG, UNC119, UXT, VEGFA, YIF1A, ZDHHC8BP, ZFPL1, ZMAT5, ZNF358, ZNF511-PRAP1, ZNF593

Gene set: Bfgf Wnt3A Exfoliated Deciduous GSE131758 1
Study: GSE131758
